Organism: Homo sapiens
Source: Harmonizome dataset Tahoe Therapeutics Tahoe 100M Perturbation Atlas
Set type: drug perturbation
Association: gene-drug perturbation associations by differential expression of gene following drug perturbation
Measurement: gene expression by RNA-seq

Increased expression (100):
MGAT5 CEMIP KMT2C HNRNPA2B1 EIF3A STAT1 AGAP1 RPS3 SDK1 LPP NPM1 ESYT2 MAN1A1 TPT1 SPAG9 EIF4G2 NFIA RPS2 OSBPL10 EZR UBR5 SAMD4A ARHGEF12 PATJ DSPP
TMF1 RBM39 RPS6 WWC1 IGF2BP2 KRT20 PTPRN2 XPO1 FTL TAF1D PCSK5 USP34 RPL37A FRMD5 SLC2A3 MACC1 MED13L NKD1 STT3B NIPBL GNAQ TEAD1 BBX GPHN EHBP1
NEBL KTN1 CBFA2T2 SPTLC2 SBF2 LRBA AFDN TBC1D5 MSI2 SLC44A1 CLTC GOLGA4 STK4 PCLO DCBLD2 KDM2A EPCAM PKP4 ARID4B CDC42BPA PARP14 PRRC2C SETD5 HIVEP2 THOC2
TRIO NKTR SLC12A2 GCC2 AKAP13 CKAP5 CTNNA2 PARD3B RALGAPB RPS12 HSPA8 NFAT5 ASAP1 CLIP2 OXR1 FAT1 CNBP EPB41L1 SETD2 RALGAPA2 XRN2 PMEPA1 ASH1L ZNRF3 MUC13

Decreased expression (100):
UBC TMSB10 FTH1 PTMA KRT8 GAPDH HSPA5 ACTN4 RPS27A VMP1 ANXA2 LOC112694756 EGR1 EEF2 HSP90AB1 RPL23 POTEF PKM KRT18 GNAS SLC2A1 S100A6 ATP1A4 PDIA4 PDIA3
PPDPF CCND1 S100A10 PCBP2 ARL6IP1 H1-0 AHNAK PDIA6 SEMA3B EEF1G RAD21 GPRC5A CST3 TOP1 PERP SCD XRCC5 FOS CTNNA1 GSTP1 TMEM123 PPP1R15A HLA-A JUP SPDYA
JUN TXNIP FLNA P4HB CALR ITGB4 ARHGAP12 EPS8 RPL8 HMGB1 POLR2A TFG EHF SNX9 EMP1 INSIG1 SLC20A1 DRAP1 UBE2D1 SF3B2 CTSD RHEB GARS1 RPS11 MAL2
GLS2 ELF3 DDX3X MYC CD74 AMOTL2 UBE2V1 SEC61A1 LRPPRC YWHAE MYO18A IFIT2 ITGB1 CAPZA2 RHOA CCDC6 COG5 ZNF217 MATR3 RAD23B VEGFA TAX1BP1 CAPN1 MEF2A OXSR1

Gene list: Norepinephrine (hydrochloride)_SW1417
Norepinephrine (hydrochloride) perturbation in SW1417 cell line (Tahoe Therapeutics)
